Organism: Homo sapiens
Source: Enrichr library Disease Perturbations from GEO
Set type: genes differentially expressed in disease samples or models against controls
Resource: http://www.ncbi.nlm.nih.gov/geo/

Up-regulated or higher (265):
ACSS1, ACTC1, ADCY7, ADH1C, ADHFE1, ALAS1, ANKRD2, AOPEP, APMAP, ARHGAP6, ARL4D, ARMCX6, ASB12, ASH1L-AS1, ASPN, ATP13A3, ATP1A1, ATP1B3, ATP5MC1, ATP6V0E1, ATP6V0E2, ATP9A, AURKA, BAHCC1, BEX2,
BEX3, C10orf143, C1orf122, CADM2, CCDC3, CCN3, CD81, CD9, CDADC1, CDCA7L, CDKN2C, CHCHD4, CHCHD7, CHRDL1, CILP, CIRBP, CLUH, CNNM4, COA1, COL3A1, COL5A2, COL6A3, COL8A1, COLGALT2, COQ10A,
COX7A2L, CPT2, CREB5, CSRP3, CTDSPL, CTSF, CTSK, CUTA, CXCR4, CYFIP1, DAD1, DNAJA4, DNAJB6, DOK5, DOK7, DPT, DYNC1I1, DYNLL2, DYNLT2B, ELOF1, ERG28, EXOSC7, EYA1, FAM171A1, FAM89B,
FBXL17, FBXO9, FEN1, FIBIN, FLOT1, FOXO6, FZD10, GABARAPL3, GCAT, GGA1, GLT1D1, GM2A, GNG2, GOT2, GPT2, GRN, GSDME, H2BC21, H4C3, HACD1, HDHD5, HERC1, HEY1, HLA-DPA1, HLA-DPB1,
HLA-DQA1, HLA-DRB1, HLA-DRB3, HLA-DRB4, HLA-DRB5, HMGCL, HOMER2, HOMER3, HOTTIP, HOXD8, HSD17B10, HTRA1, ICMT, IDH3B, IDI2-AS1, IER3, IFI27L1, IGFBP6, IGSF3, IL17D, IL17RD, INPP5A, ITGAE, ITGB1BP2, KATNB1,
KCNS3, KCTD5, KIAA0319L, KLHDC8B, KLHL34, KLHL42, KRT10-AS1, LAPTM5, LARP6, LBH, LDAF1, LDHB, LINC00520, LOC100288685, LOC100288911, LOC100506563, LOC646903, LOC728613, LOC729680, LYPLA2, LYZ, MAFG, MAGED2, MAP2K1, MAP2K3,
MAP3K5, MICOS10, MIEF2, MLLT11, MPEG1, MS4A4A, MT-ND6, MXRA5, MYH3, MYL4, MYL6B, MYLK4, MYOM3, NABP1, NDN, NDUFAF1, NDUFS2, NDUFS6, NEK9, NES, NIPSNAP3A, NIPSNAP3B, NPY6RP, P2RX5, P2RY2,
P4HA2, PANX1, PCOLCE2, PDGFRL, PDSS1, PEX7, PGAM1, PITHD1, PLXDC1, PMF1, PPARGC1B, PPP1R27, PRADC1, PRDX5, PRSS23, PSD3, PSMB5, PSMC1, PTGES2, PTPRC, PXDN, R3HDM4, RAB13, RASSF5, RBM4,
RCAN1, RGS3, RNF5, RNH1, SBK1, SCAMP3, SEC13, SEC14L5, SERPINE2, SETD9, SFRP2, SH3KBP1, SLC25A14, SLC25A26, SLC25A44, SLC38A9, SLC7A1, SLC9D1, SMOC2, SMS, SMTNL1, SNX11, SNX17, ST3GAL6, TACO1,
TAX1BP3, TCEAL7, TFRC, THBS4, TM2D3, TMEM134, TMEM223, TMEM38A, TMEM60, TMEM62, TMEM70, TMEM88, TMEM9B, TP53INP2, TRAFD1, TSPAN7, TUBA1A, TUBB2B, TWF2, TXN2, UBE2L6, UBE3C, UCHL1, UNG, UQCRC1,
USP2, VHRT, VKORC1, WIPF3, WLS, WWP2, XG, YRDC, ZBTB46, ZFAND6, ZFYVE21, ZMIZ2, ZNF236, ZNF682, ZSWIM7

Down-regulated or lower (335):
ABCA1, ABCA5, ABCA9, ABHD3, ACTN3, ADH1B, AGAP4, AHCYL1, AQP1, AQP4, ARMC1, AS3MT, ASXL2, ATL2, ATM, ATP1A2, ATP2A1, ATP5PD, ATXN7, AUTS2, B4GALT1, BBX, BKGD, BLOC1S1, BLOC1S6,
BLTP1, BRCC3, C18ORF21, C1RL, C5orf24, CALR, CAPRIN2, CBFA2T2, CBLB, CCDC59, CCNL1, CD24, CDC42EP3, CEBPD, CFLAR, CHAMP1, CHD8, CHURC1, CITED2, CLTCL1, CNN3, COCH, COL4A3, COL4A4, COX6A2,
COX7A1, CWC15, CYP1B1, DDI2, DENND10P1, DHX33, DHX36, DICER1, DIS3, DLEU2, DLST, DNAJC1, DNAJC21, ECHDC3, EDEM3, EEF1A2, EFCAB7, EGR1, EIF3C, ELK4, ELL2, ELOB, ENPEP, EXOSC10, EXOSC8,
EZR, FABP4, FAM21D, FBXO11, FCHO2, FGD4, FKBP5, FMO2, FMR1, FOXO3B, FOXP2, FST, GADD45A, GADD45B, GALNT15, GATAD1, GBF1, GBP1, GDNF, GEMIN2, GINM1, GLRX, GOLGA6L5P, GOLGA8H, GPALPP1,
GRAMD2B, GTF2H3, GUSBP3, H3P6, HINT3, HNRNPH1, HSF2, HSP90AB1, HSPB6, HSPD1, HSPG2, HYCC2, ITCH, ITSN2, KCNJ2, KCNQ5, KIAA0485, KLF6, KMT2C, KMT5B, KRAS, KRIT1, LEPR, LGALS1, LIG4,
LINC00844, LMOD1, LMOD3, LNPK, LOC100505584, LOC100505937, LOC100506295, LOC100506966, LOC100507153, LOC100509558, LOC100510649, LOC399491, LOC728730, LRATD2, LSM3, LSM8, MALAT1, MAP3K13, MAP3K2, MBD6, MBNL1, MBNL2, MDM2, MDM4, MGP,
MID1IP1, MIGA1, MIR570HG, MITF, MLLT10, MSANTD2, MSH3, MT1E, MT1X, MTLN, MTURN, MXI1, MYCT1, MYH1, MYL11, MYO18B, MYRIP, NAA15, NAF1, NBEAL1, NDUFB7, NDUFS4, NEAT1, NFIX, NFKBIZ,
NFX1, NIFK, NIPBL, NKTR, NME7, NNMT, NNT-AS1, NOL12, NOTCH2NLA, NOTCH3, NPHP3, NPIPB5, NRIP1, NUPR1, OGDH, ORC2, OSBPL11, OSBPL8, OTUD1, PA2G4, PAN2, PDAP1, PDCD5, PDE11A, PDE8A,
PDK4, PDS5B, PFN1, PIK3C2A, PKM, PLCE1, PLEKHF2, PLEKHH1, PMS1, POLR2J, POLR2J2, PPP1R12A, PPP1R3A, PPWD1, PRKCI, PRKDC, PRPF40A, PSIP1, PSMD3, PTMAP5, RAB12, RACK1, RAPGEF6, RAPH1, RASA4,
RASEF, RASSF3, RAVER2, RBIS, RBM27, RBMXL1, RHOB, RICTOR, RIF1, RLIG1, RMND1, RNF213, RPL11, RPL18AP3, RPL26, RPL28, RPL29, RPL34, RPL35, RPL36A, RPLP2, RPS14, RPS14P3, RPS24, RPS27,
RPS6KA5, S100A1, SAMD4B, SAMD8, SCAF8, SESN3, SETD2, SETD5, SF3B6, SIPA1L2, SKAP2, SKI, SKIC3, SLC2A4RG, SLC5A3, SLC60A2, SLC7A6, SLFN5, SMARCC2, SMG1, SMG1P2, SMPDL3A, SNAP29, SNHG19, SNRPD2,
SNRPN, SOCS3, SPEN, SRRM1, SRSF4, SS18, STAG2, TAOK3, THAP9, THRAP3, TMED2, TMEM181, TMEM192, TNNC2, TNNI2, TNNT3, TNS2, TPP2, TRA2A, TSC2, TSC22D2, TSEN15, TUBD1, TUBGCP3, TXNIP,
UBC, UBN2, UBXN7, UFL1, UGCG, USP1, USP32P2, VPS8, VWF, WASHC2C, WASHC4, WDFY1, XIAP, YPEL1, ZC3H14, ZCCHC7, ZNF12, ZNF136, ZNF148, ZNF280D, ZNF33A, ZNF423, ZNF44, ZNF493, ZNF514,
ZNF516, ZNF565, ZNF638, ZNF655, ZNF680, ZNF805, ZNF814, ZNF91, ZNF92, ZXDC

Set: tibial muscular dystrophy DOID-9884 human GSE42806 sample 539
Study: GSE42806
